CPC003 PC3 6H-bufalin-10.0
Homo sapiens, Enrichr library LINCS L1000 Chem Pert

Set type: genes differentially expressed after treatment with a drug or compound
Resource: https://clue.io/

Up-regulated or higher (104):
KAT8, ZBTB3, DDX28, CD3E, AKR1B1, CETN1, ACSF2, TBXA2R, GOLGA1, KIR3DL1, CARMIL1, NUSAP1, EID1, APOBR, CCDC59, DCAF11, ABHD2, CTAGE11P, GPR107, GLO1, CEP72, HNRNPAB, FBXL12, CENPS, ARHGAP35,
HNRNPH3, H4C4, COPZ2, PSMA7, SLC35F6, ADAMTS12, ASAP2, HIPK3, C6orf62, BAP1, UBQLN2, HOXA1, GYPA, IL13RA1, EN1, JPT2, LILRA6, NOTCH1, ATXN10, APOE, ANGPTL2, SYK, BTD, C1QB, ESR1,
UBE2C, NOS3, CACNG4, ETF1, CNPY2, BZW1, EPB41L3, CDH6, CHMP1B, HCK, DSG2, AQP1, CEP83, ATF1, LHCGR, GTF2H2B, ATG9A, PPIL2, PWP1, RAD51C, CREB1, TAF1A, CLDN7, AGO2, CACNG5,
AMDHD2, H2AC11, ATP11A, HNF4G, ARID5B, LOXL3, PHKB, ATP5F1D, ITGA2B, ASIC2, ATP1A1, CORIN, EPOR, EMC7, CREB3L1, OR2B2, NUDT7, GRM5, CEP164, TMEM106C, KCNK1, PKP3, PRCP, ARHGAP28, C11orf71,
AP2S1, RAD50, HEMK1, HNF4A

Down-regulated or lower (51):
AAGAB, AKAP13, ANKRD12, ANKRD2, APRT, ARFRP1, ATP9A, ATXN7L1, AURKA, BABAM2, BAD, BAIAP3, BMP8B, BNIP3L, CACNB1, CACNB2, CANT1, CAPNS1, CASKIN2, CCN2, CENPC, CEP135, CTSE, CYP2A7, DDX19A,
EML3, FBXO38, FMO5, GNAT1, HBQ1, HLA-DRA, HNF4A, HSPH1, IGF2R, IGFBP6, JADE2, KAZN, KDR, KLHL27, LPGAT1, LYRM1, MELK, MVB12B, NPRL2, PFKL, PNLIPRP1, PTPN21, RUVBL1, STAT5B, TERF2IP,
XK
